Organism: Homo sapiens
Source: Enrichr library LINCS L1000 Chem Pert
Set type: genes differentially expressed after treatment with a drug or compound
Resource: https://clue.io/

Up-regulated or higher (40):
- NR0B1 (nuclear receptor subfamily 0 group B member 1)
- ZZEF1 (zinc finger ZZ-type and EF-hand domain containing 1)
- AHNAK (AHNAK nucleoprotein)
- ENOPH1 (enolase-phosphatase 1)
- ACVR1B (activin A receptor type 1B)
- PRY (PTPN13 like Y-linked)
- ZPBP (zona pellucida binding protein)
- ZYX (zyxin)
- KAT7 (lysine acetyltransferase 7)
- NR2E3 (nuclear receptor subfamily 2 group E member 3)
- ZZZ3 (zinc finger ZZ-type containing 3)
- CIAPIN1 (cytokine induced apoptosis inhibitor 1)
- ZNF93 (zinc finger protein 93)
- BZW2 (basic leucine zipper and W2 domains 2)
- AURKA (aurora kinase A)
- PSME1 (proteasome activator subunit 1)
- POLR1HASP (POLR1H antisense, pseudogene)
- CEND1 (cell cycle exit and neuronal differentiation 1)
- CD47 (CD47 molecule)
- TOX4 (TOX high mobility group box family member 4)
- NUDT21 (nudix hydrolase 21)
- ZNRF4 (zinc and ring finger 4)
- UTP25 (UTP25 small subunit processome component)
- ZP2 (zona pellucida glycoprotein 2)
- ZNF84 (zinc finger protein 84)
- ACVR2A (activin A receptor type 2A)
- ITGB1BP1 (integrin subunit beta 1 binding protein 1)
- SMAD3 (SMAD family member 3)
- AGL (amylo-alpha-1,6-glucosidase and 4-alpha-glucanotransferase)
- NPAS2 (neuronal PAS domain protein 2)
- ARHGAP28 (Rho GTPase activating protein 28)
- ZSCAN16 (zinc finger and SCAN domain containing 16)
- ZNF839 (zinc finger protein 839)
- ZSCAN12 (zinc finger and SCAN domain containing 12)
- ZNHIT1 (zinc finger HIT-type containing 1)
- KHDRBS3 (KH RNA binding domain containing, signal transduction associated 3)
- LOC100507009
- ZRSR2 (zinc finger CCCH-type, RNA binding motif and serine/arginine rich 2)
- GPRASP3 (G protein-coupled receptor associated sorting protein family member 3)
- EPHA3 (EPH receptor A3)

Down-regulated or lower (25):
CXCR3, ATP9A, ATP5MJ, BEX4, AFF1, CDK19, ANXA11, BDH2, RACK1, POU5F1P4, GRIN1, RAI14, KRT31, CPLANE1, ERAP1, METRN, DDX19A, MAGEB2, B4GALT4, H2BC5, ARF5, GUCY1B1, CACNA1I, FAM184A, MSX1

Gene set: CPC014 PHH 24H-BRD-K88551539-10.0
